DDIT3 KNOCKOUT TREATED WITH 2 UGML TUNICAMYCIN FOR 4 HOURS MOUSE GSE2082 CREEDSID GENE 1387 DOWN
Mus musculus (genes given as human orthologs), ChEA3 benchmark signatures

Content: genes that go down after a single transcription factor is knocked out, knocked down or overexpressed (GEO study)

Genes (292):
AARS1, ABCF1, ACTA1, AKIRIN2, ANLN, ANP32B, ANXA1, ANXA6, ARGLU1, ARHGDIB, ARIH1, ARL6IP1, ATF1, ATF5, ATP5F1C, ATP5IF1, B4GALT1, BMI1, BPGM, BRD4, BROX, BSG, CAP1, CASK, CAVIN2,
CCDC186, CCK, CCL2, CCL7, CCN4, CCN5, CCNB1, CCNB2, CCND2, CCT7, CDC20, CDR2L, CEBPZ, CH25H, CHCHD10, CHD1, CHD4, CKS1B, CLTA, CNBP, COL6A1, COL6A2, COL6A3, COX6C, COX7C,
CPE, CRABP1, CRELD2, CSF1, CSNK1A1, CTPS1, CTSL, CXCL1, CXCL5, CYB5A, CYB5R1, DDIT3, DDX17, DDX21, DNAJB9, DNAJC8, DNTTIP2, DSTN, EIF1, EIF2S1, EIF3D, EIF3G, EIF4A2, EIF5, EMP2,
ERH, ERO1A, ETS2, EWSR1, FAM13B, FBL, FBLN2, FGF7, FTH1, GADD45A, GAR1, GAS5, GJA1, GJB2, GLCE, GLRX, GLRX3, GNAI3, GNPNAT1, GPS1, GSPT1, GTPBP4, H2AX, HDGF, HIGD2A,
HK1, HNRNPA2B1, HNRNPH1, HSP90AA1, HSP90B1, HSPA5, HSPA9, HSPD1, HSPH1, HTRA1, ID2, ID3, IER3, IL33R, IMP3, INHBA, ITM2B, JTB, LAPTM4A, LCLAT1, LDHA, LGALS3, LIMS1, LMO7, LPP,
LSM14A, LSM7, MAD2L1, MAK16, MAN2A1, MANF, MEG3, MIA2, MMP12, MMP13, MMP3, MRFAP1, MRPL18, MT2A, MYC, NACA, NCKAP1, NDUFA5, NDUFC1, NFE2L1, NFE2L2, NFKB1, NHP2, NOP10, NOP16,
NOP58, NPM1, NUCLEOLIN, OSMR, OTUD4, PABPC1, PDHA1, PDIA4, PFDN2, PIGQ, PLAC8, POLR2L, POLR2M, PPIA, PPID, PPP1R14B, PPP1R15A, PPTC7, PRC1, PRDX1, PRNP, PSAP, PSMA2, PSMA6, PSMC6,
PSMD5, PTGES, PTMA, PTX3, PUM2, RAB18, RABGGTB, RACK1, RAD23B, RAN, RANBP1, RASA1, RBBP7, ROCK2, RPL13A, RPL18, RPL21, RPL22L1, RPL27A, RPL28, RPL34, RPL36, RPL37, RPL41, RPL5,
RPL6, RPL7A, RPL8, RPLP1, RPS17, RPS2, RPS23, RPS27A, RRAGA, RRBP1, RRS1, RSRP1, S100A4, SAA3P, SARAF, SARS1, SAT1, SDHD, SEC61B, SEL1L, SELENOT, SERPINE1, SKP1, SLC12A2, SLC25A39,
SLC3A2, SLMAP, SMC2, SMC4, SNAI2, SNHG1, SNHG5, SNRPB, SNRPD2, SNRPD3, SNRPE, SNX9, SOD3, SQSTM1, SRSF11, SRSF2, SRSF5, SRSF6, STAM, STBD1, SUMO1, SURF2, TAB2, TAF1D, TARS1,
TBC1D15, TCEA1, TCF12, TGIF1, THBS2, TIMM13, TIMM17A, TMED9, TMEM123, TMEM176B, TMOD3, TMSB10, TNFRSF11B, TOMM5, TOMM70, TOP1, TPI1, TRA2B, TRIB3, TRNT1, TSPAN31, TSPAN4, TSR1, TWIST2, TXNRD1,
U2AF1, UBA2, UBB, UBE2S, UCK2, UGT1A10, UQCR11, USO1, UTP4, VCAN, VCP, VMP1, WDR77, XPOT, YBX3, ZMAT3, ZRANB2
